HBA2
Homo sapiens, Harmonizome dataset CM4AI KOLF21J CRISPRi Gene Perturbation Atlas

hemoglobin, alpha 2. The human alpha globin gene cluster located on chromosome 16 spans about 30 kb and includes seven loci: 5'- zeta - pseudozeta - mu - pseudoalpha-1 - alpha-2 - alpha-1 - theta - 3'. The alpha-2 (HBA2) and alpha-1 (HBA1) coding sequences are identical. These genes differ slightly over the 5' untranslated regions and the introns, but they differ significantly over the 3' untranslated regions. Two alpha chains plus two beta chains constitute HbA, which in normal adult life comprises about 97% of the total hemoglobin; alpha chains combine with delta chains to constitute HbA-2, which with HbF (fetal hemoglobin) makes up the remaining 3% of adult hemoglobin. Alpha thalassemias result from deletions of each of the alpha genes as well as deletions of both HBA2 and HBA1; some nondeletion alpha thalassemias have also been reported. [provided by RefSeq, Jul 2008] (NCBI Entrez Gene Database, 3040)

Set type: gene perturbation
Association: gene-gene perturbation associations by differential expression of gene A following perturbation of gene B
Measurement: gene expression by RNA-seq

Increased expression (259):
CD160, LPAR5, OAZ3, C17orf107, TLR3, PLGLB1, PGBD4, GGN, B4GALNT2, OR2F1, OR2B6, BTLA, KLF1, CEACAM16, SPINK14, POLR2J2, CERKL, GNAT2, STAR, DEFB131B, CX3CL1, SIX3, IGFL2, LRRTM1, MUC6,
IZUMO1, LAX1, ADGRE1, ADGRE3, SLC26A1, IL4I1, CHRNG, ZNF285, C1QL3, NAPSA, HMGXB4, SLC5A8, TMEM151A, GIMAP2, TRIM73, TRPV5, NOTUM, UMODL1, PRSS36, NUDT18, COPZ2, HIPK4, NCCRP1, CRYGB, TAS2R13,
GABRA4, ADH1B, LRRC55, PKD1L1, LRRC14B, C8orf48, CXorf65, GJB4, BMP8B, ADAM33, DMRTC1B, OLIG2, TUBB1, MUSK, DPEP1, CIMIP2A, NTMT2, CCN5, VEGFD, CCDC9B, NECTIN4, ALDOB, OTOF, MCHR1, ST6GALNAC1,
LTB4R2, SCEL, MSANTD5, FLACC1, WDR97, CIMIP7, LITAFD, C17orf113, C1orf202, LOC124903372, PVALEF, C20orf204, RHEX, ARMH2, CCNP, CFAP141, RHCE, RHCG, C1QTNF9B, CENPA, HAPLN2, TAB3, ULBP1, SLC22A25, AXDND1,
LOC124900192, OR7C1, CLDN5, CLDN9, NKX2-5, MYH15, GLIPR1L2, PGA5, GC, HSPA2, WNT16, GRAP, ZNF441, SPATA25, GATA3, GATA6, MLANA, LTK, ASIC4, SCRG1, SLC39A14, SLC7A4, MAP3K19, TBC1D10C, WFDC6,
TDRD10, SLC47A2, PCDHGA7, BAHCC1, LMOD3, HCK, DSC1, IL18, CCDC74B, CRYBB2, PLGLB2, ALOX15B, SPRN, OR9Q1, PHOSPHO1, ALAS2, GFI1B, RSAD2, NOTCH4, MRGPRE, CLDN34, CFAP47, PRR33, DDI1, IL26,
OTP, LMX1B, PPP1R27, TTC22, CCDC177, GSDMA, ART1, ITGAD, ITGAM, ESPNL, ROS1, RBM24, SCNN1B, SIGLEC16, FOXP4, GPR68, CTRB1, RILPL1, CSDC2, TMPPE, FLRT3, GSC2, ITGA8, IL17C, BTBD16,
TPH1, GREM1, PADI1, ADAM21, DSPP, HIGD1C, RHOJ, MMEL1, RBP4, AMPD1, C5orf46, ASCL2, DPH6, LRRC31, SNTN, PRAP1, ADAM23, TMC3, HMX2, GSTT2, ITIH2, MLC1, NWD2, RTP3, RNASE8,
ASAH2, FXYD5, SYNE1, SDHA, INAVA, CYSTM1, NPAS3, ALDH1A2, CFAP77, TRPM6, FAM78A, PUS7L, BNIP2, NIPA2, RYK, CITED4, MAPRE2, ATP6V1E2, NHSL3, AFF4, FOXB1, FRRS1, QPCT, NOL6, APH1A,
JOSD1, EBNA1BP2, NDOR1, SGPP1, RMI1, SCARB1, EIF2S2, NAV2, SRSF1, TFCP2, PTPA, GTF3C4, NKIRAS2, ZPR1, SLC25A43, ABCA5, ASF1B, BAIAP2, YWHAG, SETBP1, SLC45A3, SKP2, DGKK, AMOT, GLTP,
TM2D2, PTPN6, UST, DHCR24, TFE3, MED4, ITFG2, RHBDF1, C1orf94

Decreased expression (140):
- AK8 (adenylate kinase 8)
- NYAP1 (neuronal tyrosine phosphorylated phosphoinositide-3-kinase adaptor 1)
- AMIGO2 (adhesion molecule with Ig like domain 2)
- AKR1C1 (aldo-keto reductase family 1 member C1)
- CDNF (cerebral dopamine neurotrophic factor)
- TGFB2 (transforming growth factor beta 2)
- SLC44A4 (solute carrier family 44 member 4)
- OR3A2 (olfactory receptor family 3 subfamily A member 2)
- TTC6 (tetratricopeptide repeat domain 6)
- HSF5 (heat shock transcription factor 5)
- RABL6 (RAB, member RAS oncogene family like 6)
- CLVS2 (clavesin 2)
- NTSR1 (neurotensin receptor 1)
- XG (Xg glycoprotein (Xg blood group))
- FERMT3 (FERM domain containing kindlin 3)
- CDH26 (cadherin 26)
- H4C16 (H4 histone 16)
- GP1BA (glycoprotein Ib platelet subunit alpha)
- FOCAD (focadhesin)
- TBC1D25 (TBC1 domain family member 25)
- PLPPR4 (phospholipid phosphatase related 4)
- CEP152 (centrosomal protein 152)
- LRRC75A (leucine rich repeat containing 75A)
- SLC7A7 (solute carrier family 7 member 7)
- WNT5B (Wnt family member 5B)
- PPA2 (inorganic pyrophosphatase 2)
- SMOX (spermine oxidase)
- FAM151B (family with sequence similarity 151 member B)
- MAPK10 (mitogen-activated protein kinase 10)
- GEMIN4 (gem nuclear organelle associated protein 4)
- NTF3 (neurotrophin 3)
- PRADC1 (protease associated domain containing 1)
- ISOC1 (isochorismatase domain containing 1)
- EEF2 (eukaryotic translation elongation factor 2)
- SLC22A15 (solute carrier family 22 member 15)
- RFX3 (regulatory factor X3)
- TIMCC (TIM double twin CX3C motif chaperone)
- SUV39H2 (SUV39H2 histone lysine methyltransferase)
- NCDN (neurochondrin)
- SPG11 (SPG11 vesicle trafficking associated, spatacsin)
- OLAH (oleoyl-ACP hydrolase)
- KLHL34 (kelch like family member 34)
- KIF12 (kinesin family member 12)
- TTPA (alpha tocopherol transfer protein)
- ZNF396 (zinc finger protein 396)
- MAMSTR (MEF2 activating motif and SAP domain containing transcriptional regulator)
- C1QTNF1 (C1q and TNF related 1)
- GPR179 (G protein-coupled receptor 179)
- GPR162 (G protein-coupled receptor 162)
- LHX6 (LIM homeobox 6)
- ERVFRD-1 (endogenous retrovirus group FRD member 1, envelope)
- FBLN7 (fibulin 7)
- IL2RB (interleukin 2 receptor subunit beta)
- ARK2N (arkadia (RNF111) N-terminal like PKA signaling regulator 2N)
- LOC122539214 (Zinc finger protein LOC122539214)
- GFAP (glial fibrillary acidic protein)
- KISS1R (KISS1 receptor)
- TCEAL1 (transcription elongation factor A like 1)
- UNC5CL (unc-5 family C-terminal like)
- MAP3K4-AS1 (MAP3K4 antisense RNA 1)
- SIM1 (SIM bHLH transcription factor 1)
- FRMPD1 (FERM and PDZ domain containing 1)
- DRD4 (dopamine receptor D4)
- KPNA7 (karyopherin subunit alpha 7)
- MANSC1 (MANSC domain containing 1)
- GLRB (glycine receptor beta)
- LRRC26 (leucine rich repeat containing 26)
- CAMK2B (calcium/calmodulin dependent protein kinase II beta)
- CHI3L2 (chitinase 3 like 2)
- BMX (BMX non-receptor tyrosine kinase)
- ECE2 (endothelin converting enzyme 2)
- KCNS1 (potassium voltage-gated channel modifier subfamily S member 1)
- ABCA13 (ATP binding cassette subfamily A member 13)
- AZIN2 (antizyme inhibitor 2)
- SEMG1 (semenogelin 1)
- NXNL2 (nucleoredoxin like 2)
- PKHD1L1 (PKHD1 like 1)
- C4orf33 (chromosome 4 open reading frame 33)
- GPR146 (G protein-coupled receptor 146)
- IGSF10 (immunoglobulin superfamily member 10)
- CDCA5 (cell division cycle associated 5)
- UCK1 (uridine-cytidine kinase 1)
- MRPS25 (mitochondrial ribosomal protein S25)
- ST14 (ST14 transmembrane serine protease matriptase)
- FAM221A (family with sequence similarity 221 member A)
- COL10A1 (collagen type X alpha 1 chain)
- IDH1 (isocitrate dehydrogenase (NADP(+)) 1)
- FOXO6 (forkhead box O6)
- MAFK (MAF bZIP transcription factor K)
- TMEM67 (transmembrane protein 67)
- STYK1 (STY kinase 1)
- MPZL2 (myelin protein zero like 2)
- MLYCD (malonyl-CoA decarboxylase)
- ZXDC (ZXD family zinc finger C)
- TP53I13 (tumor protein p53 inducible protein 13)
- AUTS2 (activator of transcription and developmental regulator AUTS2)
- C11orf68 (chromosome 11 open reading frame 68)
- TMEM178B (transmembrane protein 178B)
- BORCS8 (BLOC-1 related complex subunit 8)
- ATP5PB (ATP synthase peripheral stalk-membrane subunit b)
- RABIF (RAB interacting factor)
- WDR41 (WD repeat domain 41)
- MISO1 (mitochondrial inner membrane subdomain organizer 1)
- ARL17B (ARF like GTPase 17B)
- NDST1 (N-deacetylase and N-sulfotransferase 1)
- XYLT1 (xylosyltransferase 1)
- PCDHA9 (protocadherin alpha 9)
- MTMR8 (myotubularin related protein 8)
- TRO (trophinin)
- TRIM24 (tripartite motif containing 24)
- RAB3C (RAB3C, member RAS oncogene family)
- CERS4 (ceramide synthase 4)
- CCDC63 (coiled-coil domain containing 63)
- CKAP5 (cytoskeleton associated protein 5)
- CEBPZOS (CEBPZ opposite strand)
- TM9SF1 (transmembrane 9 superfamily member 1)
- TMEM54 (transmembrane protein 54)
- PLD6 (phospholipase D family member 6)
- ZNF256 (zinc finger protein 256)
- PHF21B (PHD finger protein 21B)
- TSC22D2 (TSC22 domain family member 2)
- NELL2 (neural EGFL like 2)
- ENTR1 (endosome associated trafficking regulator 1)
- KTN1 (kinectin 1)
- WDR53 (WD repeat domain 53)
- NEXMIF (neurite extension and migration factor)
- ODAD2 (outer dynein arm docking complex subunit 2)
- MYBPC2 (myosin binding protein C2)
- PNPLA3 (patatin like domain 3, 1-acylglycerol-3-phosphate O-acyltransferase)
- PKN1 (protein kinase N1)
- TTC39C (tetratricopeptide repeat domain 39C)
- SPECC1 (sperm antigen with calponin homology and coiled-coil domains 1)
- FBXL2 (F-box and leucine rich repeat protein 2)
- RBM6 (RNA binding motif protein 6)
- ADAMTS20 (ADAM metallopeptidase with thrombospondin type 1 motif 20)
- RAPGEF6 (Rap guanine nucleotide exchange factor 6)
- ANKS1A (ankyrin repeat and sterile alpha motif domain containing 1A)
- ARL17A (ARF like GTPase 17A)
- SUPT3H (SPT3 homolog, SAGA and STAGA complex component)
- C12orf57 (chromosome 12 open reading frame 57)
